# KLF9 DEFICIENCY MOUSE GSE6443 CREEDSID GENE 674 DOWN

Organism: Mus musculus (genes given as human orthologs)
Source: ChEA3 benchmark signatures
Content: genes that go down after a single transcription factor is knocked out, knocked down or overexpressed (GEO study)

Genes (198):
ABCG5, ACE2, ACTB, ACTG1, ACTN4, ACTR2, ADAMDEC1, ADIPOR2, ALDOB, ANPEP, AOC1, AP3S1, APAF1, APOB, APOC2, ARL6IP1, ARPC5, ASPA, ATP1B1, ATP5MC3, B2M, B4GALNT2, B4GALT1, BCL2L15, BPNT1,
BSG, CALM1, CALM2, CALML4, CANX, CAPZA2, CASP7, CCNI, CD38, CDC42, CDC50B, CDH17, CDHR5, CEACAM1, CLTC, COXFA4, CPNE3, CROT, CTNNB1, CTSB, CYB5B, CYCS, CYSTM1, DDX3X, DEFA5,
DIO1, DMBT1, DPP4, DSTN, DYNLRB1, EIF4A1, ENPEP, EPS8, EZR, FABP2, FABP6, FAM3B, FKBP8, FTH1, GALNT1, GAPDH, GDA, GDI2, GDPD1, GLRX, GOLM1, GPX2, GSR, H2AZ1, H3-3A,
H3-3B, HEPH, HK2, HSD17B12, HSP90B1, IGKJ1, IGSF5, IL18, ITLN1, ITM2B, JCHAIN, KCTD5, KDELR2, KRT20, LAMP2, LAP3, LAPTM4A, LGALS4, LYPD8, LYPLA1, MALAT1, MAOA, MAX, MDH1, MEP1A,
MEP1B, MME, MMP7, MPP1, MRFAP1, MRPL30, MTTP, MUC13, MUC3A, NACA, NARS1, NDUFS6, NEAT1, NET1, NME2, NOS2, NRIP1, OAT, OSTC, PDHA1, PDIA3, PEPD, PLAC8, PLS1, PPIA,
PPIB, PPP1R14D, PRAP1, PROM1, PRR13, PTMA, RAB1A, REEP6, REG3A, REG3G, RFK, RNASE4, RNF128, RPL22L1, RPL26, RPL5, RPL7, RPLP0, RPS23, RPS25, RPS7, S100A10, SAA1, SAR1B, SAT1,
SCP2, SDCBP, SDHB, SEC13, SELENOP, SERINC3, SERP1, SLC26A3, SLC26A6, SLC34A2, SLC44A4, SLC52A3, SLC5A1, SLC7A9, SMAD4, SMPDL3B, SOCS3, SPINK4, SPTBN1, SQLE, ST3GAL4, STAP2, STOM, STT3B, SUMO2,
TCEAL9, TIFA, TM4SF20, TM4SF5, TM9SF2, TM9SF3, TMIGD1, TMSB4X, TNFRSF1A, TPD52, TPT1, TSPAN3, UPP1, UQCRB, UQCRC2, VDAC2, VIL1, VMP1, VNN1, VPS4B, WDR1, XBP1, ZG16
